Gene list: SIK1 knockdown 96h A375
Species: Homo sapiens
Database: Enrichr library L1000 Kinase and GPCR Perturbations
Set type: genes differentially expressed after knockdown, knockout, mutation or overexpression of the named gene
Resource: https://clue.io/

Up-regulated or higher (300):
ABCB7, ABCC8, ACBD4, ACHE, ACVR1B, ADAMTSL2, ADCY9, AGAP2, AHI1, ANK1, AP1B1, APC2, ARID5A, ASB4, ASIC3, ASIC4, ASMT, ATP1B4, ATRX, B3GALT5, B3GNT4, B9D2, BCL2, BIN3-IT1, BMP3,
BMP8A, BOK, C19orf73, C2CD2, C5AR2, CABP2, CACNA1G, CAMK2B, CAPN11, CARD10, CASS4, CCDC134, CCDC22, CCDC40, CCR9, CCT8L2, CDH20, CFAP410, CHRNA4, CHRNA6, CLSPN, CNGB1, CNTNAP3B, COL4A3, COQ8B,
CRYBA1, CRYBA2, CSDC2, CSHL1, CTAGE11P, CXCL2, DCLK2, DELEC1, DLX4, DNAH2, DPP3, DRD3, DTNB, DUSP21, EAPP, EDA, EEF1A1, EFNA2, ELL, ELP4, EPHA5, ESS2, ETV2, EVX1, EXD3,
FAAP24, FAM110D, FAM234B, FBXL15, FBXO24, FBXW4P1, FCGR1A, FLJ13224, FOXB1, FOXC2, FOXD3, FOXL1, FRMPD4, FSCN2, FUT9, GAPVD1, GDF11, GH1, GIGYF2, GIPR, GLRA1, GNA11, GNB5, GPKOW, GPR162,
GPR32, GPR4, GPR68, GRIP1, GRTP1, GSC2, GTF3C5, GUCY2F, GYPA, GYPB, GYPE, H4C4, H4C7, HBZ, HCG4, HCN4, HCRT, HCRTR1, HDAC5, HOXA6, HOXD9, HPS1, HS3ST3B1, HSD17B14, HTR1A,
HTR7P1, HUWE1, IGLV6-57, INTS1, INTS15, JAK3, KCNE1, KCNH6, KCNK7, KIR3DX1, KLF8, KRTAP1-3, KRTAP9-9, LAGE3, LAMA1, LAMB4, LATS1, LBX1, LETM1, LFNG, LINC01587, LOC100130741, LOC100294145, LOC257152, LOC400084,
LOC440792, LOC57399, LRRC3, LRRN2, MADD, MAGIX, MAPK4, MED9, MEF2D, MGAT3, MLLT1, MS4A2, MSH4, MTRF1L, MUSK, MYCT1, MYO7B, NAGA, NAGLU, NAT8B, NCAPH2, NDUFS3, NDUFV1, NECTIN1, NENF,
NEUROG3, NF2, NFKBIL1, NISCH, NOX3, NPBWR2, NPHP4, NR2E3, NRDE2, NRG2, NTSR2, OR10C1, OR10H2, OR3A1, OR7A17, OTOF, P2RX2, PARP1, PARVB, PCDHA3, PCDHA5, PCDHA9, PCDHGA11, PDGFB, PDX1,
PIGQ, PITX3, PKD2L2, PKLR, PLA2R1, PLEKHH3, PMS2P4, PODXL2, POLR1C, POMC, POU1F1, PPM1G, PPP1R37, PPP6R2, PPY2P, PRDM10, PRKCE, PSPN, PTGS2, PTH, PVT1, RAB17, RAB26, RAB40A, RAC2,
RAP1GAP, RBP3, RBPJL, RCVRN, RGS12, RHAG, RHBDL1, RHCE, RHD, RMC1, ROR1, RPL19, RPLP2, RPS19, RUNX2, SARDH, SCIN, SCTR, SEC14L4, SEMG2, SHANK1, SIGLEC8, SIX5, SLC25A42, SLC25A44,
SLC2A11, SLC2A4, SLC4A5, SMG7-AS1, SMIM2, SOCS3, SOX14, SP3P, SSTR1, SSX7, STAP2, STK10, SUV39H1, TAB1, TACR1, TAPT1, TAS2R13, TBL3, TBR1, TBX1, TCF20, TCF3, TCP10L, TECTA, THOC5,
TIMP1, TLE6, TNP2, TNXB, TP73, TREH, TRMT44, TRPC5, TRPM1, TRPM2, TRPM3, TSKS, TSR3, TULP1, UBE2I, UBXN1, UCN, VHL, VIPR2, VPS11, VPS13B, ZIC4, ZNF142, ZNF385D, ZZEF1

Down-regulated or lower (300):
ARFIP2, PPP3CB, ZNF550, PEX5L, MTNR1B, NCBP3, PLAA, CBX8, TNR, MC2R, KDM3A, DRG2, FSCN3, PART1, GSTT4, CEP41, VIPAS39, FRMD8, KLK15, ACTR8, PRUNE1, GJA8, TCERG1, WIZ, OPN1SW,
CYTH3, GRIN2A, DAG1, GGTLC2, OTUD7B, SUPT20H, APBA1, OR1A1, NFX1, H2AP, PRAMEF10, GDAP2, FAM149B1, KCNA4, PNPLA2, HLA-DOA, ZNF747, CCDC177, C5, SLC38A7, ZNF79, DUS2, TMEM208, GP6, CCNT2,
KIAA1654, PDE6G, OR1F1, OPRM1, NPVF, NOS1, CEACAM3, RPS14, TTC22, EDRF1, EXOG, CLEC4M, KANSL3, DCC, OTOR, GCNT4, ZBTB14, PAGR1, KLHL22, KCNB2, PRDM14, APAF1, KLK13, PRKACG, CDK10,
ATXN8OS, C11orf16, NUP188, DHX15, N4BP1, ODAD2, KHDC4, ST7L, SRR, LOC100131825, IL5RA, ZCCHC4, ECH1, DEDD, ITPKC, FSTL4, IHH, LOC730227, ARHGAP1, ADAM20, TRIP11, SMARCD1, SLC30A3, PTPN21, DDX51,
ARK2N, GRM7, GNAT2, KLHL12, SYT12, IL1RAPL2, RPS10, MFAP3, OR2C1, MBTPS2, IFNW1, ATG10, RXRB, PIK3C3, SOCS7, CCDC86, TRAV8-3, CPS1-IT1, TRIM48, KDM4D, GTPBP3, KRT35, RAPGEF1, DRD2, ABRAXAS2,
SGCD, CNTN2, OR52A1, TOP3A, OXSR1, METTL16, COPA, HTR3B, ZBTB5, KRT33B, RPN1, NUDT13, FSHR, CNOT1, AFDN, FBXO38, EPCAM, LOC79015, AVPR1B, GJB4, RPS27A, CAMKK2, USP46, GPR75, CDC14A,
SMURF1, FOXD2, GPR21, SZRD1, OR2H1, FUS, DGCR5, BRD7P3, KRTAP5-9, ZFP64, SENP3, TSBP1, SEMA7A, IFNA21, DAPK2, UBAP2L, BPY2, ESR2, DCAF4, OR1D2, GSTCD, KLHL9, CFAP70, HOXC11, TUB,
PHF24, CCL16, TJP1, SCAND2P, UTY, ZDHHC17, KLRD1, ARR3, MYCBP, PDE1C, PSG11, VAPB, PMS2P3, CYLC1, FNTB, OR2S2, EPM2A, MTHFSD, TMEM254, AURKB, EIF4G2, MPDU1, DMWD, ERCC8, HYDIN,
GPATCH2L, ADGRE3, KLF12, MON2, PPP5C, SSX3, PRR34, ACRV1, CAMK2A, F2RL3, RAD52, IFNA2, SNX6, RPS6KA6, SCN10A, PSORS1C1, RPL7A, KRT76, KLF17P1, CEP85, VPS4A, TMLHE, GOLT1B, ZNF287, TRIM23,
TBX5, KCTD20, IGHG1, CD160, NHLH1, OR2J3, RPL7, MAPK8IP1, CACNB1, TBL2, GOSR2, KIAA0509, ZNF335, CBL, EHMT1, LOC100287483, SH2D3C, GAS8-AS1, RAB3GAP2, HERC4, DNAH3, SEL1L, GPR12, RPS3A, SYN3,
C1orf159, SPAM1, SEC22A, GJD2, U2AF2, CST8, ERG28, CYP2B6, NDST3, IFNA4, ZKSCAN3, SOX5, NR6A1, RPL32, MUC8, NEUROD6, NUP88, AURKC, RPL41, CETN1, SLC39A9, EFR3B, MC5R, HGH1, RHO,
CHM, RPS18, TULP2, SYNGR4, RARG, AP1G1, CACNG4, SLC9A3, DTX2P1-UPK3BP1-PMS2P11, SPATA6L, NUDT7, SPCS3, MRPS16, IFNA17, C3orf36, XIAP, GPR45, RGSL1, SLC35H1, CEP164, PDE3B, ADAM5, THAP9, NEURL1, TOM1L2
